Set: CPC009 HA1E 6H-BRD-K97534490-10.0
Species: Homo sapiens
Database: Enrichr library LINCS L1000 Chem Pert
Set type: genes differentially expressed after treatment with a drug or compound
Resource: https://clue.io/

Up-regulated or higher (93):
ABCA5, ACAA2, ADH5, ALOX5AP, ANXA11, AOC3, AOX1, APBA1, APEH, APMAP, APOE, ARHGAP33, ARHGEF3, ARHGEF6, ARIH1, ASMTL, ATN1, ATOSB, ATP4B, ATP6V0C, BIRC2, BMP10, C1orf115, C1orf35, CAPRIN1,
CARMIL1, CCDC144A, CD163, CDKL3, CEP131, CEP72, CLCNKB, CLDN15, CLEC7A, COPZ1, CORO1A, CRY2, CTBP2, CTNNA1, CUL4B, CUL5, CYP51A1, DLEC1, DMWD, DNMT3L, DTNA, EIF5A, EMG1, EPOR, EPS8,
ERG, FAM149B1, FAM53B, FCER1G, FOXI1, FUBP1, GAPDH, GINS3, GRN, GYS1, H2BC8, HAVCR1, HBB, HCN2, HDGFL3, HLA-DRA, HLF, HTR5A, IFT74, ITGB3BP, ITIH3, KCNK7, KIF5C, KPNB1, KRT31,
ME2, MTCL1, NOSIP, NPBWR2, OR7C1, P2RY2, PAX8, PDS5A, PMP22, PNMA2, PWP1, SHTN1, SLC14A2, TLK1, TPI1, TSKU, VPS26C, ZNF10

Down-regulated or lower (33):
RSRP1, CDC5L, KDSR, GAL, MAPKAPK2, CALU, DDX27, ANK1, CFAP298, ASS1, DR1, ANO3, PTMA, TBC1D31, SNHG20, PTPRJ, DDX3X, NRP1, GATA3, TMEM258, ARF4, ZNF821, CEP97, LBP, HPCAL4,
PRR5, AICDA, FPGS, BLNK, ACTL7A, ACO2, BABAM2, GYG2
